# GOLGA7

Organism: Homo sapiens
Source: CM4AI KOLF21J CRISPRi Gene Perturbation Atlas, Harmonizome

Up-regulated genes (247):
ABCA13, ABCA8, ABHD2, ADAM2, ADAMTSL5, ADGRE3, ADH6, ALG12, ALOX15, ALS2, AMIGO3, ANXA8, AOC1, APBA1, APOL6, APP, AQP4, ARHGAP20, ASB14, ATP1A4, B3GNT8, BAHCC1, BCL2L15, C10orf120, C2orf15,
C2orf78, C7orf57, C9, CAGE1, CAMKMT, CATSPER3, CCDC166, CCIN, CCL25, CCN3, CDKN1A, CDX1, CFAP61, CHRM4, CHRNG, CLEC5A, CLNK, CROCC2, CX3CR1, CXCR2, CYP3A4, DCLK3, DMRT1, DNAAF6, DNMT3L,
DOK2, DPP8, DRC7, DSG4, DTHD1, DYNC2H1, EAPP, EDAR, EFCC1, EIF2S3B, EMX2, ENDOU, ENTHD1, ERFL, EXOC1L, EZHIP, FAM161B, FBXO39, FCER1G, FEM1B, FGF4, FGF7, FLYWCH2, FOLR1, FOXN3,
FOXP3, FPR2, FRZB, FXYD5, G0S2, GAD1, GALNTL5, GARIN5B, GDF7, GGN, GLRX, GLUD2, GLYCTK, GNB1, GNG2, GPR143, GPR61, GUCY1A1, H3C8, HAS1, HBA2, HES2, HMGCS2, HOATZ, HOXB2,
HSPB9, HSPBP1, HTR6, ICAM5, IFT70B, IGFL3, IL16, IL17B, IL18R1, IL32, IP6K1, IRF5, IRF8, ISL2, ITIH6, KANTR, KAT5, KAZN, KCNN4, KDM1B, KLK1, KRT80, L3MBTL2, LCNL1, LCORL,
LDLRAP1, LHX5, LILRB3, LOC124902436, LPIN3, LRRC72, LRTM2, LSM11, LTB4R2, MAS1, MBOAT2, MC5R, MET, MMP13, MS4A4E, MYL4, MYO1A, NCCRP1, NCF2, NEU4, NHLRC1, NLRP3, NLRP6, NONO, NPIPA9,
NR1D1, NR2F1, NXPE4, NYAP2, OAS3, OBI1, ODC1, OLAH, OPALIN, OR2A2, OR4D1, OR52E6, ORM2, OXER1, PADI1, PAX8, PC, PCDH20, PDZD2, PGA5, PLPP5, PMP2, PODNL1, POPDC2, POTEE,
POTEF, PPFIA3, PPP1R3A, PRR23A, PRRX1, PTPMT1, RAB34, RGCC, RHCG, RIC1, RNF113B, RNF224, RPL3L, S100Z, SACK1F, SAMD5, SCAMP4, SCNN1B, SDR9C7, SDSL, SERPINB2, SKA1, SKAP1, SLC16A2, SLC22A16,
SLC23A1, SLC46A1, SLC46A3, SLC4A11, SLC5A12, SLC6A17, SLCO2B1, SMPX, SOWAHB, SP7, SPIDR, SPINT3, SPMAP1, SPRR2F, STARD6, STK39, TACR2, TAF1A, TAS2R40, TERB1, THSD8, TLE6, TM4SF20, TMEM176B, TMOD4,
TMPRSS15, TMPRSS5, TMPRSS6, TNFRSF14, TNFSF15, TPPP3, TREH, TTC29, TXNDC2, VCX3A, VN1R1, VWA7, WFDC13, WNT11, WNT16, WWC1, XKR3, ZDHHC11B, ZMIZ2, ZNF784, ZNF98, ZZZ3
